Set: Genes Changed In HD109Q Vs Normal GSE124664
Species: Homo sapiens
Database: Enrichr library HDSigDB Human 2021
Study: GSE124664
Set type: gene signatures collected for Huntington's disease research
Resource: https://www.hdinhd.org/

Genes (336):
PI15, PDP2, SMIM24, POLR2J3, RDM1, RPS27L, TGFB1, IFIH1, SPTLC2, VLDLR, ACKR3, TAS2R19, PPP1R17, TAS2R46, LMOD1, TRIM69, H4C8, PACSIN3, IFIT1, EDA2R, LIF, RPS4X, SMN1, CEP112, TGFBI,
TNFRSF10B, THNSL2, NANOGP8, PCDHB9, TMSB4X, ABCF2-H2BK1, SLFN11, MAP2K1, BIN1, PIK3R1, SSBP4, H4C15, PPM1D, ACSM3, MST1, MEIOB, PARP12, AP1S2, PCDHB16, PLCB1, SAMD15, SULT1A3, ACTA1, FBXO10, SLC9A8,
CRIPTO3, H3C15, DBT, PRKX, TAF4B, CHRFAM7A, RER1, FOXJ1, ACOT2, H4C3, TAS2R50, FAM86B1, FAM86B2, PIR, ATP10B, SEC24B, PLP1, ZFX, RCN3, ABCB6, EMILIN1, PHKA1, LGI4, SPESP1, RPH3AL,
H4C6, EEF2KMT, TAS2R43, SYT15B, OTOF, PRKAA2, LYPLA2, ADAMTS1, BCOR, AHCYL2, BAIAP2L1, ANKRD7, LHFPL6, MARS2, LRIG2, PPM1K, EPHA2, GRPR, PITRM1, EMP1, SPATA18, ARHGAP11A, PCCB, TAS2R31, TAS2R20,
C2CD4A, ERBB3, SRY, ZFHX4, SYAP1, RNF187, MATN2, TRIM61, IFIT1B, TLCD1, PIWIL2, IFT122, CCND1, ARHGEF6, NHLH2, KNOP1, TOE1, IFITM2, PHLDA3, GSTM5, HSH2D, EIF2S3B, EIF2S3, GALE, CDKN1A,
TRIM17, C3, NR1I2, PLK2, POP5, PTPN21, TBL1Y, KDM8, ZRSR2P1, AGAP1, H4C1, TAS2R30, XDH, BBS9, RBBP7, KLHL4, H4C9, PCDH11Y, RUMY2, DYNC2I2, CTPS1, PTCHD4, SDC1, H4C13, KIF3A,
COMMD5, LIMCH1, CTPS2, NDUFAF8, FLRT2, CPT1C, LTF, MST1L, CHMP3, TRIM34, ACAT1, LPIN1, THOC3, HECA, RFTN2, OTOGL, PIM1, TP53, PLEKHO1, JPX, SCARF1, TAS2R45, SLC61A1, RUMY4, CNTNAP3B,
XRRA1, INPP5D, BTG2, OOEP, PCDHA9, HLA-DRA, DBX2, GPS2, H2AC18, AHSP, RSRC1, H4C11, H4C5, SUSD6, ABCF2, XIST, DPYSL4, ZDHHC11, HSPA1A, SULT1A1, BPNT2, TNFRSF10A, OVCA2, AEN, CNTNAP3C,
GPC4, WWTR1, KLF8, SULT1A4, SMN2, DMAC2, ZFP30, BAX, PHYHIP, WDR97, ATP8B3, KDM5D, ANKRD17, ZP3, SLC12A8, PPP1R16B, PRKCQ, PCK2, UVRAG, PCDH11X, RNF103-CHMP3, UBA1, FAM107A, ZDHHC11B, ALG10B,
TAS2R36, SERPINB7, GSTM1, DDX43, TUBB4B, SULT1A2, NLGN4Y, TDRD7, RUMY3, NSUN4, PTPRN, H3C13, WDR4, FRY, IFITM3, PRKY, TSIX, RUMY1, CDA, NAPRT, WDR72, H4C2, H4C12, FBXO9, STK39,
TNFRSF10C, MXRA8, MUC19, HTR7, KLK5, ENTR1, LRP11, ELK4, HLA-DOA, ACOT1, PDZK1P1, PCDHB10, LIMA1, POLR2J2, ATP12A, FAAH, LRRC4, JAK1, CRIPTO, RENBP, PIK3IP1, ADAMTS10, H4C14, REPS2, TBL1X,
CNTNAP3, TSPAN11, RNF43, PUDP, NHS, GRID2, SYT15, H2AC19, TP53I11, TXLNG, PEX6, ZRSR2, TAS2R33, POLR2J, FKBP11, ARFGEF3, FTSJ3, SLC5A6, SLC9A7, CLTRN, ALG10, ELAVL4, CREBRF, DOCK10, CHRNA7,
SLC24A3, EIF1AY, DIAPH2, NLGN4X, PDZK1, VWCE, LCMT2, POU6F2, CALR, DEPTOR, ZC3H6, H4C16, H3C14, KLHL24, GPR108, SLFN13, RBMS2, SUSD5, EIF1AX, TMEM132C, H4C4, TEC, BBS2, TNFRSF10D, FDXR,
NANOGP1, KLHL15, IQCB1, GRTP1, STK3, ZMAT3, ZNF235, DDB2, NANOG, SLC4A10, ECHDC3
